Canagliflozin_SNU-423
Homo sapiens, Harmonizome dataset Tahoe Therapeutics Tahoe 100M Perturbation Atlas

Canagliflozin perturbation in SNU-423 cell line (Tahoe Therapeutics)

Set type: drug perturbation
Association: gene-drug perturbation associations by differential expression of gene following drug perturbation
Measurement: gene expression by RNA-seq

Increased expression (100):
SOD2, SPARC, FN1, NAMPT, MYH9, ADM, MSN, UGCG, MT2A, CADM1, HNRNPA1, PABPC1, ITGB1, FRMD4A, TNIP1, RPL11, SLC25A5, RPL7A, CCNL1, WSB1, RPL9, RPS6, PTBP3, ELL2, HELZ,
ARRDC3, ZNF292, EEF1A1, RPS12, EDIL3, TENT5A, B2M, TSC22D2, RPS23, RPL36A, IGFN1, RPS10, RNF145, RPL17-C18orf32, DSTN, DEPP1, FHIP1A, SPAG9, NACA, KDM6A, RPS19, WTAP, ICAM1, ATP13A3, RPL19,
RPL7, TOP2A, FNDC3B, ESYT2, PNISR, RTN4, STAT1, SBF2, ABCA5, PFKP, SRGN, RPL36, RPL32, ERO1A, RPLP2, GPRC5A, FAM13A, RPL21, DENND5A, CTNNB1, ACTR3, GBP2, SSBP2, MXI1, RPLP0,
CALD1, BTAF1, MAP3K2, HIF1A, RBPJ, TGFB2, NONO, HBS1L, EIF1, BHLHE40, UBE2H, NUP58, FMN1, ANLN, SFXN1, RPS3, EPS8, RB1CC1, PHC3, MKI67, SERPINE1, RPS13, TRA2B, FUBP1, CABIN1

Decreased expression (100):
- VIM (vimentin)
- HSPA5 (heat shock protein family A (Hsp70) member 5)
- HSP90B1 (heat shock protein 90 beta family member 1)
- CD44 (CD44 molecule (IN blood group))
- KCNMA1 (potassium calcium-activated channel subfamily M alpha 1)
- HSP90AB1 (heat shock protein 90 alpha family class B member 1)
- AHNAK (AHNAK nucleoprotein)
- AKAP12 (A-kinase anchoring protein 12)
- GLIS3 (GLIS family zinc finger 3)
- IQCJ-SCHIP1 (IQCJ-SCHIP1 readthrough)
- CANX (calnexin)
- HMGA2 (high mobility group AT-hook 2)
- CDH13 (cadherin 13)
- ENO1 (enolase 1)
- HLA-B (major histocompatibility complex, class I, B)
- ZSWIM6 (zinc finger SWIM-type containing 6)
- IER3 (immediate early response 3)
- MARCKS (myristoylated alanine rich protein kinase C substrate)
- CALR (calreticulin)
- MAGI2 (membrane associated guanylate kinase, WW and PDZ domain containing 2)
- STC1 (stanniocalcin 1)
- GRIN2A (glutamate ionotropic receptor NMDA type subunit 2A)
- GOLGB1 (golgin B1)
- VCL (vinculin)
- COL6A3 (collagen type VI alpha 3 chain)
- HLA-E (major histocompatibility complex, class I, E)
- ZMYND8 (zinc finger MYND-type containing 8)
- ZBTB38 (zinc finger and BTB domain containing 38)
- AGAP1 (ArfGAP with GTPase domain, ankyrin repeat and PH domain 1)
- GBE1 (1,4-alpha-glucan branching enzyme 1)
- SMYD3 (SET and MYND domain containing 3)
- DST (dystonin)
- SQSTM1 (sequestosome 1)
- CTNNA1 (catenin alpha 1)
- PLIN2 (perilipin 2)
- AFF3 (ALF transcription elongation factor 3)
- IGFBP3 (insulin like growth factor binding protein 3)
- PHF3 (PHD finger protein 3)
- INTS6 (integrator complex subunit 6)
- VCAN (versican)
- RAI14 (retinoic acid induced 14)
- LRRFIP1 (LRR binding FLII interacting protein 1)
- CTSB (cathepsin B)
- LDHA (lactate dehydrogenase A)
- FBXL7 (F-box and leucine rich repeat protein 7)
- NAV1 (neuron navigator 1)
- ANXA2 (annexin A2)
- P4HB (prolyl 4-hydroxylase subunit beta)
- EEF2 (eukaryotic translation elongation factor 2)
- HERC4 (HECT and RLD domain containing E3 ubiquitin protein ligase 4)
- IFI16 (interferon gamma inducible protein 16)
- ITGA3 (integrin subunit alpha 3)
- RND3 (Rho family GTPase 3)
- PNRC1 (proline rich nuclear receptor coactivator 1)
- IMMP2L (inner mitochondrial membrane peptidase subunit 2)
- MACF1 (microtubule actin crosslinking factor 1)
- RPS27A (ribosomal protein S27a)
- BPTF (bromodomain PHD finger transcription factor)
- IQGAP1 (IQ motif containing GTPase activating protein 1)
- ASPH (aspartate beta-hydroxylase)
- P4HA2 (prolyl 4-hydroxylase subunit alpha 2)
- ARHGAP5 (Rho GTPase activating protein 5)
- TAOK1 (TAO kinase 1)
- SPDYA (speedy/RINGO cell cycle regulator family member A)
- HDLBP (high density lipoprotein binding protein)
- TRIO (trio Rho guanine nucleotide exchange factor)
- UBC (ubiquitin C)
- ZBTB20 (zinc finger and BTB domain containing 20)
- RRBP1 (ribosome binding protein 1)
- EFNA5 (ephrin A5)
- FNIP1 (folliculin interacting protein 1)
- ITGA2 (integrin subunit alpha 2)
- GNB1 (G protein subunit beta 1)
- ZCCHC7 (zinc finger CCHC-type containing 7)
- SFRP1 (secreted frizzled related protein 1)
- C6orf62 (chromosome 6 open reading frame 62)
- ATRX (ATRX chromatin remodeler)
- ETS1 (ETS proto-oncogene 1, transcription factor)
- IARS1 (isoleucyl-tRNA synthetase 1)
- SLC38A1 (solute carrier family 38 member 1)
- DIAPH2 (diaphanous related formin 2)
- COL1A1 (collagen type I alpha 1 chain)
- LOC112694756 (uncharaterized LOC112694756)
- FBXO11 (F-box protein 11)
- SLC38A2 (solute carrier family 38 member 2)
- COL5A1 (collagen type V alpha 1 chain)
- NRN1 (neuritin 1)
- PARP14 (poly(ADP-ribose) polymerase family member 14)
- FRMPD4 (FERM and PDZ domain containing 4)
- OSBPL8 (oxysterol binding protein like 8)
- SAMD3 (sterile alpha motif domain containing 3)
- RHOBTB3 (Rho related BTB domain containing 3)
- INHBA (inhibin subunit beta A)
- GOLGA4 (golgin A4)
- TLN1 (talin 1)
- PTMA (prothymosin alpha)
- MORF4L2 (mortality factor 4 like 2)
- VEGFA (vascular endothelial growth factor A)
- TPM4 (tropomyosin 4)
- CUL4B (cullin 4B)
